Organism: Homo sapiens
Source: Enrichr library RNAseq Automatic GEO Signatures Human
Set type: genes differentially expressed between conditions of a GEO RNA-seq study

Up-regulated or higher (250):
ABHD12B, ABLIM3, AC000041.8, AC003002.6, AC004813.1, AC005251.3, AC006538.4, AC009487.6, AC022182.2, AC067940.1, AC073333.1, AC092881.1, AC138645.1, ACOT6, ACTA2, ACTL8, ADGRF1, AGO2, AL135787.1, AL596220.1, ALYREF, AMIGO3, ANKRD1, ARPC5L, ASGR1,
ASS1P12, AVEN, B4GALT5, BCAR3, BCL2L1, BFSP1, BLOC1S5-TXNDC5, BTBD10P2, C13orf42, C5orf46, C6orf141, CAPN2, CCDC163, CCN2, CDC20B, CDC20P1, CDC25B, CDK11A, CEMIP2, CENPF, CEP63, CH17-478G19.2, CHERP, COL12A1, CREBBP,
CRIPAK, CSNK2A2, CTA-276O3.4, CTD-2010I16.1, CTD-2124B8.2, CTD-2207O23.12, CTD-3105H18.16, CYREN, CYTH1, DIAPH1, DNAAF1, DSP, DSTNP1, DUSP4, EIF1AXP1, EIF5A, EIF5B, EMC3-AS1, EMCN, EPHA2, EPPK1, EPSTI1, EREG, ERVFRD-1, EXOSC3P1,
F3, FAM156B, FBXW10B, FZD7, FZD8, GABRP, GAGE2E, GCSAM, GDI2P2, GIT2, GJC1, GOLGA6L5P, GOLGA8K, GPR139, GPR39, GPRC5A, GS1-114I9.3, GTF2H2B, GTF2H4, GTF2IP13, H2BC12, H2BC18, HASPIN, HES1, HHAT,
HIF1AN, HMCN1, HNRNPA1L2, HSP90AA2P, HTR1D, ID1, IER3, IER5, IFT43, IGFBP4, INTS4P1, IPO8, ITGA1, JMJD7-PLA2G4B, KHSRP, KIAA2012, KMT5A, KRR1P1, KRT18P5, KRT26, LAMA4, LEMD2, LMNTD1, LRRC61, MAB21L3,
MALL, MAPK7, MMP11, MT2A, MTRNR2L5, NEDD9, NELFA, NLRP1, NSFP1, NSRP1, OAZ3, PAM16, PAPSS2, PCGF2, PEDS1-UBE2V1, PGM5P2, PHKA1P1, PLEKHG6, PMS2P10, PMS2P5, PODXL, POU2F1, PPP1R14B, PPP1R15A, PPP1R18,
PRKCA, PRR12, PSMC1P5, PTGER4, PTPRJ, RAET1K, RGMB, ROR1, RP1-76C18.1, RP11-1012A1.4, RP11-1198D22.1, RP11-140L24.4, RP11-153M7.3, RP11-172F4.2, RP11-175B9.3, RP11-346I3.2, RP11-381O7.3, RP11-397P13.6, RP11-415I12.2, RP11-44F14.1, RP11-453N18.1, RP11-463D19.2, RP11-468E2.2, RP11-47I22.4, RP11-490H24.5,
RP11-507K12.1, RP11-52I18.1, RP11-548K23.11, RP11-618P17.4, RP11-651P23.4, RP11-722G7.1, RP11-777B9.5, RP11-793H13.10, RP3-417G15.1, RP4-539M6.19, RP5-850E9.3, RPIA, RPL23AP87, RPLP2, RPRD2, RPS15, RPS26P28, RPSA2, S1PR3, SACK1F, SAMD3, SAMD5, SAPCD1, SEMA3D, SF1,
SH3GL1P1, SHB, SKINT1L, SLC30A2, SLC47A2, SLC6A6, SLC6A8, SMARCD1, SNX18P3, SPDYE2B, SPDYE5, SPINK9, SPP2, SRGAP1, SRRM2, ST13P4, SYS1-DBNDD2, SZRD1, TAF4, TAGLN2P1, TAS2R13, TCEA1P2, TDRD12, TGM2, THAP12P7,
THBS1, TINAGL1, TLCD3A, TMEM156, TMEM158, TPM1, TUSC2, TYW1B, U2AF1, UBAP2L, UNC93B1, USP43, UTRN, WASH3P, WDR5, WWC3, ZBTB45P2, ZG16B, ZNF137P, ZNF469, ZNF575, ZNF581, ZNF79, ZRSR2, ZSWIM9

Down-regulated or lower (250):
ABAT, ABCD2, ACSBG1, ADAM22, ADCY2, ADD2, ADGRV1, AK5, AKAP19, AKAP6, AMER2, ANK3, ARAP2, ARFGEF3, ATP1A3, ATP1B2, ATP6V1G2, ATP8A1, ATP8A2, B3GALT2, B3GAT2, B4GALT6, BEX2, BTBD8, C1QL3,
C1QTNF3, CACNA1E, CACNB2, CACNB4, CAMK2A, CAMK2N1, CCDC191, CD22, CD53, CDKL2, CDS1, CEMIP, CFAP43, CH507-9B2.1, CHL1, CHRM3, CLCN4, CLDN11, CNRIP1, COLGALT2, CP, CPE, CSMD3, CTSO, DCC,
DCLK1, DCN, DEPTOR, DGKB, DGKG, DLGAP1, DNAAF11, DNAJC6, DOCK8, DPP10, EIF4A2, EIF4E3, ENPP2, ETNPPL, FAM107A, FAM135B, FAM169A, FAM171B, FAM184A, FKBP1B, FLT1, FMN2, FRMD4B, FRRS1L, GABBR2,
GABRA2, GABRB3, GABRG2, GASK1B, GATM, GJA1, GLRA3, GPM6A, GPM6B, GPR137B, GPR22, GPR37L1, GRK3, GUCY1A1, GUCY1A2, HDAC9, HHIP, HMGCLL1, HOPX, HSPA2, ICA1L, IGFBP5, IL33, INPP5F, JAKMIP2,
KBTBD11, KBTBD3, KCND1, KCND3, KCNT2, KCNV1, KIF3A, KIT, KLHL3, LAMA2, LARGE1, LONRF2, LPAR1, LRP1B, LRRC7, LRRK2, LRRN3, LRRTM4, LSAMP, MAGI2, MAN1C1, MAP2, MBP, MEF2C, MERTK,
MOBP, MRAP2, MTSS1, MTURN, MYO1D, NALCN, NAPB, NBEA, NCAM2, NDST3, NEBL, NECAB1, NEO1, NPTXR, NR3C2, NTRK3, OMG, PAIP2B, PCDH17, PCSK2, PDE4B, PGBD5, PHACTR1, PHACTR3, PHYHIPL,
PLCB1, PLCL1, PLPPR4, PNMA2, PPP1R9A, PRKACB, PRKCB, PRKN, PTAFR, PTCHD1, PTCHD4, PTPRO, PTPRZ1, RAB3C, RABGAP1L, RALGPS1, RAPGEF4, RASGRF2, REEP1, RFX4, RGS5, RHOU, RIMKLA, RNF152, RORA,
RORB, RP3-403A15.5, RP5-1028K7.3, RPS6KC1, RUFY3, RUNDC3B, RUNX1T1, RYR2, SALL1, SATB2, SCG2, SCG3, SCN1A, SCN3B, SELENOP, SEMA4D, SEPTIN4, SERPINI1, SGIP1, SH3GL2, SHROOM2, SLC15A2, SLC17A7, SLC22A15, SLC44A5,
SLC60A1, SNAP25, SORBS1, SORCS1, SOX5, SOX6, SPATA6, SPOCK3, SRGAP3, ST18, ST8SIA3, STEAP2, STX1B, STXBP5L, SULF1, SV2B, SYN2, SYP, SYT11, SYT4, TC2N, TENM1, TF, THBS4, THNSL2,
TM7SF2, TMEM130, TMEM132B, TMEM144, TMEM150C, TMEM170B, TMOD2, TRIM2, TRIM9, TSGA10, TTLL7, TTYH1, TUBA8, UBL3, UCHL1, UNC13C, VXN, WDFY2, WDR17, WNK3, YPEL1, ZBTB16, ZNF25, ZNF382, ZNF649

Set: Hsa-Mir-503 Hsa-Mir-103 Hsa-Mir-494 Rip-Seq GSE64615 1
Study: GSE64615
